Organism: Homo sapiens
Source: Harmonizome dataset LINCS L1000 CMAP Signatures of Differentially Expressed Genes for Small Molecules
Set type: small molecule perturbation
Association: gene-small molecule associations by differential expression of gene following small molecule perturbation
Measurement: gene expression by L1000 assay

Increased expression (83):
1060P11.3, ABCC3, ACKR3, ADH1B, ADIRF, AKR1C1, AKR1C2, AKR1C3, ALCAM, APOD, ASS1, BASP1, BNIP3L, BTG1, CAV1, CBLB, CCN5, CCNG2, CD24, CD55, CDKN1C, CELF2, CFD, CFH, CHRDL1,
CNPY3, CSGALNACT1, CSRP2, CTBP2, DKFZP586I1420, DST, EFNA1, EGFR, EMP2, EPS8, FAM13A, FGFR4, FHL1, GLUL, GPRC5A, GPX3, HBP1, IFITM1, IGF1R, IGKV4-1, KIAA0485, KLHL24, KRT20, KRT7, LRP4,
MAOA, MCUB, MS4A1, MTUS1, NMU, PAPSS2, PDCD4, PDZK1, PEX11A, PLA2G2A, PLAC8, PLCB4, PROCR, PTGS1, RARRES1, SCGB2A2, SLC16A4, SLC38A1, SNHG32, SOX4, STOM, SYNE2, TFAP2B, TFF1, TFPI,
TFPI2, TGFBR2, TIMP4, TMSB15A, TMT1A, TSC22D3, USP7, ZIC1

Decreased expression (48):
- KRT19 (keratin 19)
- PPP2R5E (protein phosphatase 2 regulatory subunit B'epsilon)
- RGS4 (regulator of G protein signaling 4)
- SDC4 (syndecan 4)
- CCND1 (cyclin D1)
- YRDC (yrdC N6-threonylcarbamoyltransferase domain containing)
- APOA2 (apolipoprotein A2)
- APOE (apolipoprotein E)
- CTSZ (cathepsin Z)
- CPB1 (carboxypeptidase B1)
- CDC25A (cell division cycle 25A)
- AK1 (adenylate kinase 1)
- TPST2 (tyrosylprotein sulfotransferase 2)
- IARS2 (isoleucyl-tRNA synthetase 2, mitochondrial)
- PDP1 (pyruvate dehydrogenase phosphatase catalytic subunit 1)
- GABRP (gamma-aminobutyric acid type A receptor subunit pi)
- MEIS2 (Meis homeobox 2)
- SFRP4 (secreted frizzled related protein 4)
- GNAS (GNAS complex locus)
- TYMP (thymidine phosphorylase)
- EGR2 (early growth response 2)
- MXRA7 (matrix remodeling associated 7)
- PHLDA1 (pleckstrin homology like domain family A member 1)
- FKBP1B (FKBP prolyl isomerase 1B)
- PSPH (phosphoserine phosphatase)
- JMJD6 (jumonji domain containing 6, arginine demethylase and lysine hydroxylase)
- JUN (Jun proto-oncogene, AP-1 transcription factor subunit)
- DUSP2 (dual specificity phosphatase 2)
- G0S2 (G0/G1 switch 2)
- COL6A1 (collagen type VI alpha 1 chain)
- BHLHE40 (basic helix-loop-helix family member e40)
- PPP1R15A (protein phosphatase 1 regulatory subunit 15A)
- SATB1 (SATB homeobox 1)
- IL1B (interleukin 1 beta)
- SPRR3 (small proline rich protein 3)
- CADM1 (cell adhesion molecule 1)
- PDGFC (platelet derived growth factor C)
- RBP1 (retinol binding protein 1)
- HBEGF (heparin binding EGF like growth factor)
- NDFIP1 (Nedd4 family interacting protein 1)
- COL1A1 (collagen type I alpha 1 chain)
- KRT23 (keratin 23)
- SLC2A3 (solute carrier family 2 member 3)
- COL6A2 (collagen type VI alpha 2 chain)
- SIRT3 (sirtuin 3)
- CHMP6 (charged multivesicular body protein 6)
- H1-0 (H1.0 linker histone)
- EPHX1 (epoxide hydrolase 1)

Set: BRD-A18328003_GDC-0980_MCF10A_3_h_0.12_um
